HSF1 KD HUMAN GSE3697 CREEDSID GENE 784 DOWN
Homo sapiens, ChEA3 benchmark signatures

Content: genes that go down after a single transcription factor is knocked out, knocked down or overexpressed (GEO study)

Genes (336):
TIMM9 HSPH1 HSPB1 FAM8A1 BBOF1 TFPI2 ENO3 UGT8 FZD1 ZNF423 H3C10 IQGAP2 ADAT1 KCTD12 LINC00472 PDE8B PEPD SDC4 TGFBR3 MAD1L1 MAN2A1 SLBP TUBA1A LAMP3 FBXO4
PMP22 ATP9A CFD CHRNA5 FKBP4 CYP24A1 ATXN10 CDC45 B4GALT4 POLD4 NUBPL SRPX GCHFR HSPA1B KIF3B P4HTM CSRP2 LXN A2M KLHL12 MGST2 ULBP2 CETN2 CALM3 ANKRA2
TRMT2B COL3A1 NOTCH1 MORC4 PCYOX1L NUDT9 ENDOD1 FGF12 EPB41L4A-DT RBM12 ZKSCAN1 PCBD1 GFPT2 H2AC6 ZNF32 SUSD5 MGP NINJ2 DHRS3 CCN3 IFT70A PRAME TXNIP TRIOBP P4HA2
HPD RGCC HSF1 SLC35G2 SNAP23 GAMT PPP1R3C CIRBP ARG2 SLPI ALDH3A1 PLAC8 GPNMB SEMA3F MLLT11 S100A3 LPL KLHL27 SELENOW H2AC11 SLC38A10 ATG2A PCDHA1 PTGS2 PRRG4
FOS CUTC ADAMTS3 CLIC2 PKIG KAZN IFIT5 WDR18 MAOB SLC16A6 ZC3HAV1 ORAI3 GINS4 SESN1 TRIM38 EIF2AK2 PNMA1 SERPINH1 PPP1R15A SPAG16 NMB NDRG1 PLAUR HSPA6 IFI44
ID3 APBB3 ETNPPL AHNAK2 HOXC6 CRIP1 BST2 CDKN1A CCNE1 HSPB8 ADCY7 ZNF185 TSPAN4 TLR3 MSX1 SLC25A11 HSPA4L SLC8B1 PITPNC1 IL7R STAT6 SCG2 SQOR SLC10A3 OASL
TNFRSF11B KPNA6 SORL1 BLVRB TCTA FCMR PLOD1 CCNG2 HIBCH ARID5B CENPU H2BC21 FBLN5 CES2 ISG15 KCNK3 DPAGT1 CXCL1 PEX11B FRK ID2 SV2B OAS3 ZNF268 NR1H3
BAG3 TMSB15A FBXL15 ACSL3 HEBP1 GCH1 AHSA1 VAMP2 ALDH3B1 VIPAS39 RIGI VPS33B SLC11A2 MTMR11 LACTB2 EOGT IFI44L ANO3 OSBPL1A PDZD2 HSD17B8 S100P IFIT2 SELENBP1 CXCL3
DMAC2L ANPEP MALL MYO5C MT1F CCL2 IL1R1 ITFG1 SMCO4 HCP5 TMEM132A PDK4 ABHD11 LRP5 TCTN1 SERPINI1 NQO2 TUBB6 DDX60 CD83 WFDC1 ECHDC3 PAQR4 ABCB1 MT1X
WIPI1 VAV3 ABCB4 TRIM26 MACROD1 H1-10 MATCAP2 FAS ANKRD13C-DT AZIN1 PCSK1 PLAT TMEM47 CGA MRPS10 RETREG1 IFIT1 KLHL26 APOBEC3B CPT2 AGA NBL1 CTBS ARMCX1 NMI
CRYZ H1-0 TMEM97 RGS2 FDXR VWA5A PRUNE2 PYCR3 SLC67A1 ST6GALNAC4 IQCC CTSL ROR2 CRIP2 FBXL4 GDF15 PARP1 NECAP1 ADM LMAN2L RABAC1 KLRC3 NELL2 SPTSSA CRLF1
NPR1 JUND PCOLCE TMEM43 CCN5 TNFAIP3 MOAP1 ZNRD2 B9D1 KLRC1 DPM3 EAPP HBA1 XK IMPACT PLSCR4 WBP2 DNAJB1 STK32B PRKD2 PPP4R3B ALDH1A3 OFD1 INSIG1 XPC
NPTX1 RHOBTB1 SASH1 PTOV1 IRF1 PSMB9 IFIT3 MICB UPP1 TSPYL4 SPR MCCC1 ASMTL MGMT DERA SLCO4A1 DUSP6 PLOD3 GLRX AQP1 ITPR1 H2AC19 CRYAB ENGASE PGF
CYFIP2 OAS1 PHYH SUGCT MBOAT7 DFFA GLCE SLC16A5 LTBP3 FARP1 SH3GL2
